# MCF7 BMS-754807 1ΜM 24H

Organism: Homo sapiens
Source: Enrichr library Sciplex Drug Perturbation Signatures 2025
Set type: genes differentially expressed after treatment with a drug or compound
Resource: https://jaspar.elixir.no/

Up-regulated or higher (496):
INPP4B, TTC39A, BMPR2, ELOF1, SLC39A10, AAGAB, CEP95, NCK1, WDR26, NADK, BTN3A3, FGD4, LRRC41, CENPX, GNAQ, CDC42BPA, KLHL24, DDX17, OST4, ELAPOR1, NXNL2, BCAS1, NCOR2, DST, ESPN,
ZBTB10, KLF6, EMC3, GRN, VKORC1L1, RAB11FIP3, DSTN, DCDC2, SPATA2L, BLTP3A, ASH2L, SPTSSB, ARFGAP3, ADGRG6, TRIP12, NEK7, OGFR, GIGYF2, CD2AP, GPR137C, FOXP1, ARID5B, MRPS18B, ADD1, SFTPA2,
GTPBP4, GTF3C2, MDM4, NAV1, HS3ST5, SUMO2, TMEM167A, AHNAK, ATP6AP2, LRP1B, H2AZ2, RC3H2, RPS4X, PBX1, KRT80, D2HGDH, DOP1B, LASP1, PLEKHA1, IREB2, GABPB1, CORO1C, LGALS3, PDE6D, ATP2C2,
H6PD, SEPHS1, CTNND2, TIAM1, MXD4, CFH, DENND1A, ERBB3, BCAS4, GUSB, SASH1, EIF4B, TACSTD2, TMEM131, ANKRD13D, UBA52, ARFGEF1, PTPRE, RAPGEF2, ATXN7, TJP1, TXNDC16, RPS6KB1, ETFB, WWP1,
PRSS23, DCP1A, RPL37, TM9SF3, COA1, DARS1, SOS2, CDKL5, GATAD2B, MYH14, MALRD1, ADIPOR2, MYO1B, FTL, DCAF5, CMYA5, MYO9A, ITGB4, GADD45B, BATF, MTM1, TMEM127, AHCYL2, TJP2, STK39,
CENPB, MIPOL1, LMTK2, STC2, ZC3H4, PDCD6IP, PHACTR2, HMGA1, SAMD12, SEC24B, MSH3, SDHA, SDAD1, SYTL2, SEL1L, COBL, ST7L, RSRC2, UBE3C, LNX2, TNPO2, RPL18A, CCDC57, ASTN2, LPCAT1,
ARHGAP24, CAPNS1, AP4E1, VPS9D1, NUP210L, ENSA, FLNB, ANKRD27, CD59, HOOK3, MPRIP, RHOBTB3, NR2C2, TP53, CC2D1A, KRT8, CDC23, ARSG, METTL9, MAML3, MED13, FHIT, AKR1A1, DNMBP, REV3L,
NOL8, ARHGEF3, OCLN, DYNC2I2, ITFG1, UGCG, R3HDM2, NR6A1, PDLIM1, AFTPH, RNF24, SS18L1, ITGB5, ID2, FAM234A, TBC1D5, ELF3, UGDH, DNM1, PPM1D, TMEM135, RMND1, PRR14L, ATRX, BRAF,
USP37, COL5A1, N4BP2L2, ABHD2, AGAP1, CYP20A1, CFAP97D1, ANAPC16, HERC1, LDAH, TNKS, APP, ERRFI1, SSU72, GOLGA1, SECISBP2, FGF13, IFT88, TIPIN, MTCL2, RPS7, VPS13A, INPP5B, TUBA1A, RBL2,
HS6ST3, NEBL, PCBD2, RBM33, KMT2E, NIN, PQBP1, HPS1, RUFY1, WBP4, GPR157, MRPL37, SQSTM1, SLC38A9, YPEL3, SUSD6, STARD13, ZMIZ1, PLIN3, KANSL3, PRDX1, SAP130, PUM2, PCGF3, POLR2B,
ALCAM, BICD1, ATP8B1, THSD4, ACTN4, STOM, SEC24D, TNIP2, CCDC122, FXYD3, UNK, GALK1, HIBCH, GSTM3, TULP3, MYO15B, RTN4RL1, CHST11, ZNF611, BICRAL, CNKSR3, SH3GL1, CAMKMT, ERGIC1, DAPK3,
NHS, CSPP1, LRRC8A, OSBPL9, LLGL2, IL6ST, SLC38A2, PDZRN3, BMERB1, IDE, WDR20, LARGE1, LEO1, PARD3B, PAWR, COX5B, ILRUN, FBXL2, HERC4, CUL3, INTS8, CYTH1, PACS1, SETD1B, FOXO3,
GATA2, ESR1, CCSER1, KDM2B, UBN1, HM13, MAST4, PSD3, IRS1, PITPNC1, MGLL, ZHX2, TMED2, PLPP1, GNB1, APPBP2, RC3H1, RMND5B, ANXA6, SLC2A1, SERF2, UBE2N, KRT18, YY1, ZBTB1,
SLC25A25, BCLAF1, RPL29, NDUFAF6, SPOPL, COX6C, COG7, SH3BGRL, ZNF44, KIF16B, LIN7A, DRAM1, TRPC4AP, BICDL1, UBA6, GPD1L, NEDD4L, HDLBP, LYPD6, RNF130, CLOCK, BBC3, KRT19, EIF3J, CD47,
VPS39, GOLGA3, RHPN2, SPTBN1, PSMA7, CLDN7, ARID4A, TSC22D2, ZBTB46, CTR9, ZCCHC14, DSTYK, VPS28, MAP4K3, OSBPL10, AKT1, PABPC1, MYO10, RPL18, FAM174B, RAB20, ACSS2, SNED1, BCAS3, PAIP2,
FDPS, NECAB1, RTF2, HMGXB4, TLE1, CCDC125, HRNR, CYTH3, TMEM117, RPS5, TMEM87A, MRPS11, ULK4, CTBP2, ARL6IP6, PARD6B, YME1L1, FUT8, ARTN, EVL, FBP1, ZFP36L1, PATJ, AMIGO2, VPS13D,
SLC35F5, JAK2, EIPR1, PERP, HSPB1, ACAD10, VAV3, KHSRP, TMEM229B, SMC5, SIGIRR, SYTL4, NRIP1, TIMP3, SEPTIN9, CCDC7, PUF60, H3C4, PRKCH, CASKIN2, CACNG4, RNF149, POLR3E, MBOAT1, BCAR3,
LITAF, SF3B2, CDV3, ZNF592, PLEC, CDK13, ANXA3, SLC25A5, SEC16A, QKI, ENOX2, ATOSA, TPD52, ANXA2, PPP2CB, LRPAP1, SLC20A2, TFAP2C, EEF1A2, KIF13A, MPP7, RGS6, SAMD4A, CST3, MAP3K1,
FANCL, BAX, SERINC5, CCDC138, TNRC6B, FTH1, CACYBP, AKAP9, RPL3, SMURF2, STAM2, GCC2, FBXO46, RIC8B, GPRC5A, PIAS1, SMIM14, NCOA4, ST6GALNAC2, SOS1, MED23, RAB30, DCTN2, MACROD1, FCHO2,
TRIO, FBXO28, BCL2L1, PIP4K2A, NUFIP2, IFT52, SEC31A, PDCD6, EML5, ERICH1, YAP1, NT5C2, LRP10, DTNA, PTPN12, PEBP1, TFF3, SSH1, MIPEP, AOPEP, DCAF13

Down-regulated or lower (500):
ABCA12, ABI2, ACACA, ACO2, ADAMTS19, ADNP, AGO3, AGPAT3, AGR2, AK1, AKAP13, ANKIB1, ANKRD11, ANKS1B, ANLN, AP2M1, AP3B1, APBB2, APRT, AREG, ARF3, ARID1A, ARID1B, ARID2, ARID4B,
ARPC2, ASAP1, ASH1L, ASPM, ASXL2, ATAD2, ATG14, ATP1B1, ATP5F1E, ATP6AP1, ATXN2, AVL9, B4GALT1, B4GALT5, BAIAP2L1, BASP1, BAZ1A, BAZ1B, BBX, BIRC6, BMP7, BPTF, BRCA2, BRIP1, BRK1,
BTBD9, CA12, CALR, CALU, CAMSAP2, CANX, CASP8AP2, CBFB, CBL, CBR4, CBX1, CBX3, CBX5, CCDC170, CCND1, CCNF, CCT3, CCT7, CD81, CDK5RAP2, CDT1, CENPF, CEP350, CERS6, CHD1,
CHD7, CHLSN, CKAP5, CLASP1, CLTC, CMIP, CNOT4, COG5, COL4A5, COX7A2, COX8A, CPEB3, CPNE3, CRY1, CSDE1, CSE1L, CSNK1A1, CSRP1, CSTPP1, CTNNA1, CTNNA3, CTSA, CTSD, CUEDC1, CUX1,
CYB561, CYBA, DCAF7, DCBLD2, DDOST, DDX6, DGKH, DHDDS, DHX15, DIAPH1, DNAJB14, DNAJC3, DNMT1, DSCAM, DSPP, EFNA5, EHBP1, EIF2A, EIF2AK2, EIF3A, EIF3H, EIF4G1, EIF4G2, ELP2, EMP2,
ENO1, EP300, EPCAM, EPHA4, EPHB4, ERBIN, ESRP1, ETF1, EXOC4, EYA2, FAM222B, FANCC, FBXL18, FBXO34, FBXW4, FGF12, FLNA, FMN1, FZR1, G2E3, GAB2, GALNT10, GAPDH, GATA3, GATAD2A,
GFRA1, GLO1, GNAS, GNGT1, GNPDA1, GOLGA2, GOLGB1, GON4L, GPATCH8, GPHN, GREB1, GRHL2, GSE1, GSK3B, GTF2I, GTF2IRD1, GTF3C1, H3-3B, HDGF, HECTD1, HIPK2, HLTF, HMBOX1, HMCN1, HNRNPLL,
HSP90AA1, HSP90B1, HSPA4, HSPA5, HUWE1, IARS1, ICE2, IFI27, IFI6, IGF1R, IGF2R, IGSF1, ILF3, INO80, INO80E, IPO9, IQANK1, IQGAP1, ISG15, IST1, ITGB1, ITSN2, JARID2, JMJD1C, JPT2,
JUP, KCNK6, KDM2A, KIF20B, KIF21A, KIF5B, KMT2A, KMT2C, KPNB1, KTN1, LAMA5, LAMC1, LAMP2, LARP4B, LDLR, LDLRAD4, LGALS3BP, LIMS1, LMAN2, LMBRD1, LNX1, LOC112694756, LPP, LRRFIP2, LTAP1,
LTBP1, LUC7L, LY6E, MACROD2, MAD1L1, MAP3K20, MAP4K5, MAP7, MAPT, MAU2, MBD4, MCU, MDM2, MECOM, MED12L, MED13L, MEGF9, MKI67, MLLT3, MORF4L2, MPG, MPP2, MRPL13, MTDH, MTSS1,
MUSK, MYO1D, MYOF, NCOA2, NCOA3, NCOR1, NEO1, NF1, NIPSNAP1, NR2F2, NR3C1, NRG3, NSD1, NSD3, NT5C3A, NUCKS1, NUMA1, NUP153, NUP155, NUP188, NVL, ORAI2, OSGIN2, PACSIN2, PAPOLA,
PARD3, PARP14, PBX3, PDIA6, PDPR, PDS5A, PDS5B, PDXK, PFDN4, PFN1, PHB1, PHF14, PICALM, PIEZO1, PIGL, PITPNB, PKM, PKMYT1, PKN2, PLEKHA5, PMEPA1, POLDIP3, POLR2A, PPFIA1, PPIB,
PPM1H, PPP1R12A, PPP1R15B, PPP1R21, PPP2R5E, PPP3CA, PPP4R1, PPP6R2, PRICKLE2, PRKCE, PRKCSH, PRKDC, PROC, PRPF8, PRR11, PRRC2B, PSMD12, PSMD6, PSME1, PTK2, PXDN, RAB10, RAB21, RAB33B, RAB3GAP2,
RAB5A, RAD51B, RBBP4, RBBP5, RBM15, RCOR1, RDH11, REV1, RGS3, RIPK1, RPL14, RPL15, RPL30, RPL32, RPL37A, RPL38, RPL39, RPL4, RPL6, RPLP1, RPN2, RPRD1A, RPS12, RPS14, RPS15,
RPS17, RPS19, RPS2, RPS23, RPS24, RPS29, RPS3, RPS6, RPS8, RPS9, RSF1, RTN3, RTN4, SACK1B, SBNO1, SCAI, SCAPER, SCARB2, SCD, SCUBE2, SDK1, SEC24A, SENP6, SEPTIN7, SERBP1,
SF3B1, SF3B3, SFI1, SFXN1, SHTN1, SIDT1, SIPA1L1, SIRT1, SKA2, SLC12A2, SLC24A3, SLC39A11, SLC39A6, SLC4A7, SLC7A2, SLC9A7, SLF2, SMARCD2, SMC4, SMC6, SMIM44, SMURF1, SND1, SON, SPDEF,
SPECC1, SPIRE1, SPPL2A, SSR2, SSR3, STAG2, STAT3, STIL, STIP1, STRN3, STX8, SUCLG2, SUCO, SULF2, SUZ12, SYNGAP1, TAC4, TAF4, TANC1, TANC2, TANK, TBC1D16, TBC1D22A, TBC1D9, TBC1D9B,
TBK1, TCF25, TECPR2, TENM3, TESK2, TET2, TEX2, TFF1, TFRC, THBS1, THOC2, THRAP3, TLK1, TMCC1, TMED10, TMPO, TMTC2, TOB1, TOP1, TOP2A, TPI1, TRAM1, TRERF1, TRIM28, TRIM33,
TRIP11, TRNT1, TRPS1, TSC22D1, TTC28, TTC3, TTF2, TUBB, TUBB4B, TUBGCP5, TUG1, TULP4, UBC, UBE2K, UBN2, UBTF, URB1, USO1, USP32, USP9X, UTRN, UVRAG, VPS13B, VPS53, VPS72,
VTI1A, VWA8, WDFY3, WDR33, WDR73, WSB1, WWOX, XPO1, XPO5, XRCC5, XYLT1, YARS1, YTHDC1, YWHAE, YWHAQ, YWHAZ, ZCCHC10, ZMYM4, ZMYND8, ZNF106, ZNF609, ZNF638, ZNFX1, ZRANB3, ZSWIM6
